Organism: Mus musculus
Source: Enrichr library RNAseq Automatic GEO Signatures Mouse
Set type: genes differentially expressed between conditions of a GEO RNA-seq study

Up-regulated or higher (250):
1700003E16Rik, 1700024G13Rik, 2610028H24Rik, AC149090.1, Adam22, Adam28, Adora2b, Agbl2, Ak7, Ak9, Akr1c14, Aldh3b1, Aqp4, Arhgdig, Arrdc1, Atp1b1, BC048546, BC051019, Bpifa1, Bpifb1, Ca8, Cadm1, Capsl, Cat, Catip,
Cbr2, Ccdc146, Ccdc17, Ccdc180, Ccdc181, Ccdc39, Ccdc40, Ccdc78, Cd177, Cd24a, Cdc50b, Cdh1, Cdhr18, Cdhr3, Cdhr4, Cdkl4, Cds1, Cep126, Cfap100, Cfap126, Cfap144, Cfap161, Cfap206, Cfap221, Cfap44,
Cfap45, Cfap46, Cfap52, Cfap61, Cfap65, Cfap69, Cfap70, Cfap91, Chchd10, Cimap1b, Cimip5, Ckmt1, Cldn18, Cldn3, Clic3, Clic6, Clxn, Cmtm8, Ctsc, Ctxn1, Cxcl15, Cxcl17, Cyb561, Cyp2b10, Cyp2f2,
Cyp2s1, Cyp4b1, Cystm1, Dalrd3, Dcdc2a, Diras2, Dixdc1, Dmbt1, Dmkn, Dnah12, Dnah3, Dnah5, Dnah6, Dnah9, Dnai1, Dnai3, Dnai4, Dnali1, Gpt, Dpp4, Dram1, Drc1, Drc11, Drc12, Drc3,
Dsg2, Dynlrb2, Efhc1, Egfl6, Ehf, Elof1, Emb, Enkur, Epcam, Eps8, Eps8l2, Esrp2, Eya2, Ezr, F11r, Fabp5, Fam161a, Fam47e, Fam81a, Fhad1, Fmo3, Ftcd, Gabrp, Gde1, Gfra1,
Gipc2, Gm7334, Gm973, Gsap, H2-K1, Hp, Hspa4l, Hydin, Il18r1, Iqcg, Iqub, Itpka, Kcnmb2, Kcnrg, Kif9, Krt19, Krt7, Lamp3, Ldlrad1, Lgi3, Liph, Lpcat1, Lrrc10b, Lrrc51, Lrrc71,
Lrrc74b, Lrrc78, Lsr, Ltap1, Ltf, Mal2, Mapk15, Mfsd6, Mid1ip1, Mns1, Muc1, Myo5c, Nceh1, Nek11, Nek5, Net1, Nme5, Ocln, Pcp4l1, Perp, Pi4k2b, Plekhb1, Plet1, Ppil6, Ppp1r14c,
Prkcz, Prps2, Prxl2a, Rab27b, Rab36, Reep4, Reep6, Reg3g, Retreg1, Rfx3, Rgs11, Rnf128, RP24-160I20.1, Rpgrip1l, Rsph1, Rsph10b, Rsph4a, Saxo2, Cd36, Scd1, Scgb1a1, Scgb3a1, Scgb3a2, Scnn1b, Scnn1g,
Sdc1, Sec14l3, Sec14l4, Serinc2, Serpinb6b, Sftpc, Slc15a2, Slc16a11, Slc23a2, Slc26a9, Slc34a2, Slc39a4, Slc39a8, Slc44a4, Slc52a3, Slc6a20a, Sntn, Spag16, Spag17, Spag6l, Spag8, Spata17, Spef2, Spint2, Spmip6,
St14, Sypl1, Syt5, Tekt1, Tinag, Tmem212, Tmprss2, Togaram2, Tpd52, Tppp3, Traf1, Tspan1, Tspan15, Tspan2, Ttc29, Ttc39a, Ubxn10, Ubxn11, Ulk4, Unc13b, Usp18, Vpreb3, Zbbx, Zfp474, Zmynd10

Down-regulated or lower (250):
Slit2, Adh1, Elmo1, Cfh, Adamts2, Boc, Ptprs, Cd34, Sfrp1, Igfbp6, Col6a3, Lpar1, Heyl, Gsn, Palld, Gyg1, Sulf1, Dse, Cdh11, Serpina3n, Adcy2, Rcn3, Dmpk, Sspn, Meis1,
Clic4, Olfml3, Plat, F2r, Tpst1, Fkbp9, Fbn1, Gpc3, Pi16, Prkg2, Ifngr1, Ecm1, Dkk3, Tubb4a, Apoe, Slc29a1, Col16a1, Sod3, Spon1, Gpm6b, Crtap, Itga8, C4b, Aspn, Sh3bgrl,
Ifitm3, Kcne4, Lamc3, Fbln1, Robo2, Ddr2, C7, Pcolce2, Vcam1, Rnd3, Clmp, Prelp, Pygm, Epb41l2, Slc38a5, Hsd11b1, Gpr153, Lrp1, Mmp2, Ifitm2, Col1a2, Plac9, Atp8b2, Dpep1, Esr1,
Pcsk5, Ltbp1, Chpf, Fgfr1, Ecm2, Ism1, Marcks, Ccn5, Tmem119, Csrp1, Cp, Dpysl3, Heg1, Id3, Tmtc1, Mgp, Nbl1, Tmem204, Slc43a3, Mfge8, Ms4a4d, Crispld2, Vim, Col6a2, Dcn,
Inmt, Tgfbr3, Cnn3, Ccn2, Poglut3, Col18a1, Ndrg2, Adm, Pid1, Col5a1, Fibin, Cygb, Bgn, Col4a5, Arhgap24, Col1a1, Scube2, Pcolce, Mmp14, Adamts10, Cyp2d22, Fn1, Gpsm1, Psap, Fxyd6,
Abca8a, Lipa, Rras2, Smoc2, Specc1l, Gas1, S1pr3, Faim2, Smtnl2, Timp2, Adamts15, C1s1, Colec12, Myh10, Rgl1, Cerk, Igfbp4, Atp1a2, Ppp1r2, Ablim3, Ednra, Pla2r1, Mxra8, Tagln, Mamdc2,
Cxcl1, Lama4, Tgfb3, Igf1, Slc36a2, Pdgfra, Eln, Rhoj, Plxdc2, Twsg1, C1qtnf7, Tcf21, Serpinh1, Adamts8, Tgm2, Tubb6, Emp1, Pcdhgc3, C1ra, Tubb2a, Gulp1, Pros1, St8sia2, Fbln2, C3,
Zcchc24, Adamtsl2, Gpc1, P3h3, Nt5dc2, Fmo2, Myl9, Tmem47, Col6a1, Lox, Loxl1, Angpt1, Septin4, Ltbp4, Tnfsf13b, Lepr, Sparcl1, Myadm, Fblim1, Fhl1, Akap12, Col3a1, Nox4, Sh3bp5, Sdc2,
Axl, Col13a1, Lrat, Stard13, Fstl1, Dab2, Eml1, Cxcl12, Itgb5, Serping1, Vegfd, Npnt, Lamc1, Angptl4, Mfap4, Gpx3, Ogn, Lgals1, Ptprd, Htra3, Cdo1, Prex2, Plpp3, Adgrg6, Rcn1,
C2, Slc16a9, Limch1, Arhgef25, LHFP, Fkbp10, Dpt, Pkd2, Ptgis, Fbln5, Igfbp3, Tbx4, Pmp22, Acta2, Ccn1, Tfpi, Emilin1, Tgfbr2, Tbx2, Mrc2, Lamb1, Fam171a1, Tcf4, Nid1, Zyx

Gene set: Regeneration Alveolus Evolutionarily Conserved GSE97054 1
Study: GSE97054
